Organism: Homo sapiens
Source: Harmonizome dataset Carcinogenome Chemical Perturbation Carcinogenicity Signatures
Set type: small molecule perturbation
Association: gene-small molecule perturbation associations by differential expression of gene following small molecule perturbation
Measurement: gene expression by L1000 assay

Increased expression (21):
- MLLT11 (MLLT11 transcription factor 7 cofactor)
- AMDHD2 (amidohydrolase domain containing 2)
- CHN1 (chimerin 1)
- UBQLN2 (ubiquilin 2)
- HOXA10 (homeobox A10)
- CHMP6 (charged multivesicular body protein 6)
- ABHD6 (abhydrolase domain containing 6, acylglycerol lipase)
- CARMIL1 (capping protein regulator and myosin 1 linker 1)
- GPER1 (G protein-coupled estrogen receptor 1)
- BIRC2 (baculoviral IAP repeat containing 2)
- ADGRE5 (adhesion G protein-coupled receptor E5)
- GNAI1 (G protein subunit alpha i1)
- ADO (2-aminoethanethiol dioxygenase)
- CYCS (cytochrome c, somatic)
- NUDT9 (nudix hydrolase 9)
- JADE2 (jade family PHD finger 2)
- TIMM17B (translocase of inner mitochondrial membrane 17B)
- LOC122526780 (uncharacterized LOC122526780)
- GPATCH8 (G-patch domain containing 8)
- SNX7 (sorting nexin 7)
- NOL3 (nucleolar protein 3)

Decreased expression (17):
GOLT1B, HSD17B11, VAT1, IARS2, NUP85, ITGAE, NGRN, HSPB1, ST6GALNAC2, PPP2R3C, HLA-DMA, VDAC1, KCTD2, CCNB2, OXA1L, MRPL58, TRAPPC6A

Gene set: CRCGN014_HEPG2_24H:P09
cyclopentanone oxime 41.2 um perturbation at 24 h in HEPG2 (Carcinogenome)
